Organism: Rattus norvegicus
Source: Enrichr library DrugMatrix
Set type: genes differentially expressed in rat or human cells and tissues after a compound
Resource: https://ntp.niehs.nih.gov/drugmatrix/

Up-regulated or higher (385):
Acadl, Acly, Acsl4, Acta2, Acyp1, Adgre5, Adra1d, Akr1a1, Alad, Alox15, Alox5ap, Als2cl, Amfr, Anapc11, Ankrd13a, Anp32e, Anxa1, Ap2m1, Aph1a, Arhgap11a, Arhgap27, Arl8b, Arpp21, Asns, Atg101,
Atp1a3, Atp1b3, Atp2b1, Atp5mc3, Atp5pb, Atp6ap2, Atp6v1a, Aurkb, Baz1b, Bcas2, Blk, C1h11orf58, C5ar1, Ca2, Ca3, Calm2, Capg, Capn7, Carhsp1, Cbll1, Cbx5, Ccdc22, Ccdc47, Ccna2, Ccne1,
Ccni, Ccnl1, Ccs, Cd37, Cd63, Cd74, Cdc42, Cdca8, Cdip1, Cdk1, Cdkn1b, Cdkn2c, Cdkn3, Cdr2, Cdv3l1, Ceacam1, Cenpt, Cggbp1, Chac1, Ciao2a, Cib1, Cisd1, Cited4, Ckap5, Cks2,
Clk3, Cln6, Cmpk2, Cmtm7, Cmtr1, Cnppd1, Coa5, Commd8, Copa, Copb2, Cops9, Cotl1, Cox5a, Cox7a2l, Coxfa4l3, Cpne3, Creg1, Cs, Ctnnbl1, Ctse, Ctss, Cul3, Cxxc5, Cyb561a3, Ddx6,
Degs1, Dek, Dgat2, Dhrs1, Dhrs11, Diaph1, Dlgap5, Dnajc3, Dnajc9, Dstn, Dynll1, Eif3g, Eif4ebp1, Elovl1, Erp29, Espl1, Ethe1, Exosc4, Fam111a, Fam89b, Fam98a, Fancd2, Farsb, Fcmr, Fcnb,
Fen1, Fkbp5, Fmnl1, Fmnl3, Fth1, Fuca1, Galnt2, Gars1, Gbe1, Gclm, Gda, Glul, Gmfg, Gpsm2, Grpr, Gsta2, Gypc, Haus4, Hdgfl2, Hemgn, Hipk1, Hmgn1, Hmox1, Hnrnpf, Hnrnpk,
Hp, Hprt1, Hspa5, Hspa8, Hyls1, Ier2, Incenp, Isy1, Itgb2, Jtb, Jup, Kcnj5, Kdelr1, Kgd4, Kif15, Kifc1, Lamp1, Larp4b, Lars1, Lcp1, Ldha, Ldhal1, Lgals3, Lmnb1, LOC120102456,
LOC685548, Lrg1, Lsm12, Lsp1, Lyl1, Lypla2, Lyz2, Macroh2a1, Manf, Map4k2, Mcpt1, Mdc1, Mdh2, Mecp2, Mfn2, Mgst1, Minpp1, Mki67, Mmp14, Mmp9, Mpp1, Mpst, Mrfap1, Mrpl43, Mrpl53,
Mtarc2, Mthfd2, Mxd3, Myadm, Mybl2, Nap1l1, Nap1l4, Ncapd2, Ncaph2, Ndufa5, Ndufb10, Ndufv2, Cbfb, Nid2, Nkg7, Nme2, Nnt, Npm1, Nsa2, Nucks1, Nudt21, Nup153, Oas1k, Optn, Orm1,
Pbx3, Pcbp1, Pcna, Pdcd6ip, Pdrg1, Pdzd11, Pgam1, Pgap6, Pglyrp1, Pgp, Phospho1, Pip4k2a, Plac8, Plcl2, Polr2g, Ppm1a, Ppp1r18, Prc1, Prdx1, Prelid1, Prf1, Prg2, Prkd2, Prkd3, Psma1,
Psma2, Psma4, Psma5, Psma6, Psmb3, Psmb7, Psmc1, Psmc2, Psmc4, Psmd13, Psmd4, Psme2, Ptcd3, Ptp4a3, Ptpa, Pycard, Qki, Rac1, Rack1, Ralb, Rbm10, Rbm17, RBMXRT, Rere, Rfwd3,
RGD1561181, Rgr, Rhcg, Rheb, Rhog, Rnase3, Rnasel, Rnf10, Rpl10, Rpl12, Rpl23, Rpl29, Rpl32, Rps10, Rps11, Rps15, Rps17, Rps19, Rps20, Rps5, Rps6, Rps7-ps20, Rraga, Rrm1, Rsad2,
RT1-Da, Sae1, Sdf2l1, Sdhb, Sec11a, Serp1, Shisa5, Shmt2, Sike1, Skap2, Slc16a1, Slc25a4, Slc3a2, Slc7a5, Snrpb, Snrpel1, Snx3, Snx5, Sparc, Spc24, Spcs3, Sptbn1, Srgn, Srrm2, Srsf11,
Srsf5, Ssb, Stk38, Stmn1, Stmp1, Stt3b, Stx5, Sub1, Supt16h, Swi5, Tacc3, Taldo1, Tardbp, Tars2, Tcf19, Tfrc, Tk1, Tle5, Tmcc2, Tmed9, Tmem134, Tmem14c, Tmem256, Tmpo, Tnip1,
Tpt1, Trak2, Trappc1, Trir, Tsc22d4, Tspan3, Ttc9c, Tuba1b, Tubb4b, Tubb5, Txn1, Uba2, Ube2b, Ube2l6, Ube2r2, Ubr7, Ucp2, Ufsp2, Urah, Urod, Use1, Usp21, Vim, Wbp2, Wdr45,
Ybx1, Ybx3, Ypel3, Ythdf1, Zbtb7a, Zc3h10, Zc3hc1, Zeb1, Zfp418, Zmat2

Down-regulated or lower (215):
Abcb6, Abtb1, Acp5, Actl6a, Adora3, Aif1, Akap17a, Akap4, Akt2, Anapc2, Ankrd13c, Arap1, Arf4, Arf5, Arhgap4, Arhgdib, Arl5c, Arpc1b, Asxl1, Atg4b, Atp13a1, Atp5f1a, Baat, Bach1, Banf1,
Bnip3l, Bpgm, C17h6orf62-ps1, C1qc, Capn15, Cavin2, Cbln2, Ccl6, Ccng1, Cdc25b, Cept1, Chmp6, Chst10, Chtop, Churc1, Clcn1, Clk4, Cndp1, Cnn2, Cnot8, Cops4, Coq8b, Cox18, Csde1, Csrp1,
Ctbp1, Ctla2a, Ctnnal1, Cxcl12, Cyp1b1, Dapk1, Deaf1, Dennd5a, Dohh, Dus1l, Dusp2, Dusp7, Eef1e1, Eif4a1, Eif4e2, Eif5, Emc10, Emc6, Ercc3, Exoc3l4, F5, Faap24, Fam120a, Fech, Fem1b,
Fermt3, Fgl2, Fhl1, Flna, Gabpb1, Gadd45a, Ggh, Ghdc, Glod5, Gnb1, Gpcpd1, Gpx3, Gusb, H2az2, Hand1, Hdac1, HIAT1, Hmga2, Hmgb1, Hmgn3, Hnrnpm, Hopx, Hrg, Ibsp, Igfbp5,
Inhbe, Irf9, Isca1, Itm2c, Jchain, Kcna2, Khk, Lcn2, Lgals3bp, Lig4, LOC100912041, LOC366772, Lrba, Ltap1, Mag, Map2k5, Marcks, Mbd3, Mmp2, Mrpl18, Msrb1, Mta2, Mtmr4, Ndufa3, Nedd8,
Neu1, Nlgn2, Nob1, Nop53, Nptxr, Npy, Nrbp1, Nup210, P4hb, Pabir1, Papss1, Patz1, Pcsk7, Pcyt1a, Pecr, Pgk1, Phb2, Pik3cd, Pilrb2l2, Pip5k1c, Pla1a, Popdc2, Ppp1r9b, Ppp4r3a, Prkag1,
Prph, Prpsap2, Psmd2, Pts, Pum2, Rabep1, Ran, Rasa3, Rb1, Rbis, Rbm3, RGD1563521, Rhoc, Rnpep, Rpl39, Rpl6, Rps3a, Rps8, Rpsa, Rrp7a, S100a4, S100a9, S100b, Scn4a, Selenof,
Selenop, Septin5, Sert1, Sh2b1, Slc30a9, Slc7a7, Slpi, Smad5, Smarcc1, Sms, Snw1, Son, Src, Stradb, Sumf2, Sumo3, Tacr1, Tbca, Tbce, Tcp11l2, Tgfbr1, Thada, Tln1, Tmem50a, Tollip,
Top1, Tpm4, Tprg1l, Trappc2, Txnip, Tyrobp, Uqcrh, Usp7, Vamp5, Vdac2, Wdr1, Xpo7, Ywhah, Zfp142, Zfp469

Gene list: Cytarabine-23 mg/kg in Saline-Rat-Bone marrow-0.25d
